Silenced gene: GOLIM4
Species: Homo sapiens
Database: CM4AI KOLF21J CRISPRi Gene Perturbation Atlas, Harmonizome

Up-regulated genes (293):
H4C13, OOSP1, DDX53, GRPR, ZGLP1, IRF2BPL, SHCBP1L, ARPC5L, GJB5, TTC16, KCNH5, ADAP2, DEFB134, ILDR2, IDH1, CCDC9B, LYZ, OCSTAMP, CD160, GAD1, NPIPB2, GSTT2, P2RX2, ZNF548, FER1L6,
COPZ2, NUP37, POU4F1, MALRD1, RBM46, CPAMD8, NR1I3, H1-8, FNDC9, FSCN1, INHA, RPL26L1, HAPLN3, TTLL13, CIBAR1, RAB37, GSDMA, FRMPD2, SAMD11, CTAGE1, TMEM132C, SPMIP11, MUC16, TRPV3, NLRC4,
PADI6, ERFE, DPF3, DUSP18, ATP6V0A2, FABP9, C3AR1, ERLEC1, TDRD6, ZBTB7C, PYM1, LARP4, PALM, GAD2, LRRC43, MRPS9, GNRH1, MEPE, ANKRD31, OMG, MYH15, L1CAM, ADGRE3, RPLP0, MUC5AC,
GBX2, UGT2A1, ATP2B3, OPRL1, CD244, MUC5B, C1orf232, PGR, CREB3L1, SPRR1B, RIPPLY3, CHTF8, PYGO1, CFAP221, ROPN1L, IL11, LYL1, ZFP92, SMIM18, FBXO15, PHOSPHO1, METTL25B, CRB1, HMGCLL1, CAGE1,
USF3, YTHDF3, UPB1, HCLS1, APOA1, NME8, SLC38A7, RGPD1, SELENOV, RPA4, SLC25A18, KLK14, C7orf57, PPP1R27, BMP8B, CHMP4B, CHRM4, EPO, CXCL1, NEU4, ASB2, MUSK, H3-7, MYO1G, GBA3,
RGS11, HPX, WNT10B, PPIA, STX8, CD226, PRPH2, HSFX3, PAX6, PGAM2, CCDC184, FAM110D, PRDX6, ADGRG1, BCL2L10, SLC5A2, MATN1, CX3CL1, ARF3, NLRP1, ATG13, LCP2, TPP1, HAS1, KCNK1,
NXPH3, CRYGA, C4BPA, IL12A, TMEM45B, NAP1L3, TIGD3, GJA3, APPL2, EFNA2, HTRA4, DISC1, SORCS1, DDX25, TP63, PHF21A, CDH15, SMS, CFAP70, IFFO1, CLDN16, MAMSTR, LVRN, PLCZ1, FLNC,
KLK5, FADS6, KCNQ3, IL23A, C6orf47, CCDC148, IFRD1, PDXK, CAMSAP1, CXCR6, GCNT3, B3GNT3, POMC, TLE6, SLC16A6, ALPG, SMTNL2, HSPB6, SLC25A46, LSP1, NCMAP, SLC38A6, FAM167B, CUTA, USF2,
CPO, ROM1, LYPD3, SLAMF6, CTXND2, TMPRSS3, KHDRBS2, ARHGAP36, NPPA, VKORC1, CORO6, PLD6, TSPAN16, H2AP, PARK7, TRIM63, ENTPD3, MFNG, GPR37L1, CD7, PMP2, SEMA3G, TMPRSS6, CXCL14, C20orf203,
SRL, HBA2, GATA6, H3C14, PDYN, S100A2, ALOX15, TMEM255A, SMIM36, PRR22, PRAP1, OPRK1, LRRC38, GPR22, PTPRM, PCDHA7, C11orf16, PITX3, NYX, CDC20B, EVI2A, SMARCA5, POSTN, KRTCAP3, PGLYRP2,
CLU, TMSB15B, LECT2, CIDEA, TRAF3, RNF39, TC2N, WIF1, LRRC56, MAGEA12, KCNJ4, CYB561A3, RAMP3, SPDEF, CAPN9, KIAA1217, CDC123, SH3BGR, ITGBL1, AKR1A1, CFHR3, NTN5, NACA2, SCRT1, HEY2,
ABHD15, GNG8, ACTG1, ENTHD1, TRPM2, PRMT9, OR2A7, CDH26, GPR55, PDE12, SMYD1, EIF2D, SIRPB2, SERPINA10, SAMD10, NANOS3, NANOS2, HNF1B
